Organism: Homo sapiens
Source: Harmonizome dataset DeepCoverMOA Drug Mechanisms of Action
Set type: drug perturbation
Association: gene-small molecule associations by differential expression of gene following small molecule perturbation
Measurement: protein expression by mass spectrometry

High expression (100):
- KLHL23 (kelch like family member 23)
- CNTRL (centriolin)
- MT1X (metallothionein 1X)
- MT2A (metallothionein 2A)
- MT1L (metallothionein 1L (pseudogene))
- MT1E (metallothionein 1E)
- ADAM22 (ADAM metallopeptidase domain 22)
- MT1F (metallothionein 1F)
- RAB36 (RAB36, member RAS oncogene family)
- TSPAN3 (tetraspanin 3)
- HOXA10 (homeobox A10)
- SELENBP1 (selenium binding protein 1)
- KDM6B (lysine demethylase 6B)
- G2E3 (G2/M-phase specific E3 ubiquitin protein ligase)
- TNFAIP1 (TNF alpha induced protein 1)
- SLC30A1 (solute carrier family 30 member 1)
- MTERF1 (mitochondrial transcription termination factor 1)
- GSE1 (Gse1 coiled-coil protein)
- DENND2B (DENN domain containing 2B)
- FAM171A1 (family with sequence similarity 171 member A1)
- STX1A (syntaxin 1A)
- FGFR1 (fibroblast growth factor receptor 1)
- ZNF445 (zinc finger protein 445)
- ZRANB1 (zinc finger RANBP2-type containing 1)
- KIZ (kizuna centrosomal protein)
- H3C1 (H3 clustered histone 1)
- DSCAML1 (DS cell adhesion molecule like 1)
- ZNF696 (zinc finger protein 696)
- ZFHX4 (zinc finger homeobox 4)
- NFE2L3 (NFE2 like bZIP transcription factor 3)
- NFE2L1 (NFE2 like bZIP transcription factor 1)
- ZMYND19 (zinc finger MYND-type containing 19)
- KLHL21 (kelch like family member 21)
- PLD6 (phospholipase D family member 6)
- SLC30A5 (solute carrier family 30 member 5)
- PJA1 (praja ring finger ubiquitin ligase 1)
- MLH3 (mutL homolog 3)
- ELK1 (ETS transcription factor ELK1)
- CCDC112 (coiled-coil domain containing 112)
- NEMP2 (nuclear envelope integral membrane protein 2)
- AEN (apoptosis enhancing nuclease)
- TC2N (tandem C2 domains, nuclear)
- CST6 (cystatin E/M)
- RILPL2 (Rab interacting lysosomal protein like 2)
- USP45 (ubiquitin specific peptidase 45)
- LRRC58 (leucine rich repeat containing 58)
- SYTL3 (synaptotagmin like 3)
- CDC42SE2 (CDC42 small effector 2)
- PAH (phenylalanine hydroxylase)
- TPGS2 (tubulin polyglutamylase complex subunit 2)
- DAAM1 (dishevelled associated activator of morphogenesis 1)
- RNF6 (ring finger protein 6)
- PMS2 (PMS1 homolog 2, mismatch repair system component)
- CR2 (complement C3d receptor 2)
- SRGAP3 (SLIT-ROBO Rho GTPase activating protein 3)
- RXRG (retinoid X receptor gamma)
- PSEN2 (presenilin 2)
- CCN1 (cellular communication network factor 1)
- RASSF5 (Ras association domain family member 5)
- MKRN4P (makorin ring finger protein 4, pseudogene)
- CELSR2 (cadherin EGF LAG seven-pass G-type receptor 2)
- SHANK3 (SH3 and multiple ankyrin repeat domains 3)
- PCLO (piccolo presynaptic cytomatrix protein)
- GPR161 (G protein-coupled receptor 161)
- LTBP1 (latent transforming growth factor beta binding protein 1)
- TMPPE (transmembrane protein with metallophosphoesterase domain)
- ZNF414 (zinc finger protein 414)
- ZCCHC24 (zinc finger CCHC-type containing 24)
- SYDE1 (synapse defective Rho GTPase activating protein 1)
- FOXJ3 (forkhead box J3)
- ZGRF1 (zinc finger GRF-type containing 1)
- DYNLT2B (dynein light chain Tctex-type 2B)
- ZNF197 (zinc finger protein 197)
- ZMYM5 (zinc finger MYM-type containing 5)
- ALDH8A1 (aldehyde dehydrogenase 8 family member A1)
- SOCS6 (suppressor of cytokine signaling 6)
- SLC25A39 (solute carrier family 25 member 39)
- DNAJC22 (DnaJ heat shock protein family (Hsp40) member C22)
- NFE2L2 (NFE2 like bZIP transcription factor 2)
- ITGB2 (integrin subunit beta 2)
- ZNF700 (zinc finger protein 700)
- ADAM11 (ADAM metallopeptidase domain 11)
- FLCN (folliculin)
- POLR1H (RNA polymerase I subunit H)
- MYC (MYC proto-oncogene, bHLH transcription factor)
- ETNK2 (ethanolamine kinase 2)
- HDIP1 (HDAC and MIER1 interacting protein 1)
- ZC3H14 (zinc finger CCCH-type containing 14)
- RGN (regucalcin)
- CCDC14 (coiled-coil domain containing 14)
- IER2 (immediate early response 2)
- AMPD1 (adenosine monophosphate deaminase 1)
- KIAA0753 (KIAA0753)
- KIF26A (kinesin family member 26A)
- DIXDC1 (DIX domain containing 1)
- GLT8D1 (glycosyltransferase 8 domain containing 1)
- CDCA7 (cell division cycle associated 7)
- LIMCH1 (LIM and calponin homology domains 1)
- HOMEZ (homeobox and leucine zipper encoding)
- MCEE (methylmalonyl-CoA epimerase)

Low expression (99):
RETREG1, TRMT13, CMTM4, MYO7B, METTL26, ZC3H12C, RAD52, C4orf33, CNTNAP3, TTLL4, NABP2, KCNAB2, ZNF548, PHLDB3, EPB41L4B, ADM, TACSTD2, TESK1, KIAA0513, MT-CO1, AZI2, FN1, BPTF, ITFG2, HIF1A,
FBXL8, WWC3, CCDC158, ENPP5, FBXL2, ACTR3B, CLN8, B4GAT1, ZNF524, B3GNT3, NDRG1, PTPRD, SEMA3A, PIP5K1C, NOL3, CINP, GSKIP, GSTA1, ESAM, ANKRD22, S100A14, ARIH1, GFOD1, RNASEH2C, LEPROTL1,
TNS2, MT-ND5, ERI3, MAP3K11, CPLANE1, OASL, FBXL20, ADIRF, COL1A1, LIPA, KDM4B, MED10, WASHC4, SERPINB8, F13A1, UNC5B, PIP4P2, ZNF430, MT-CO2, ABLIM2, DNLZ, DPP4, ARG2, PFKFB4, NEK4,
TMT1A, MT-ND1, TRIM35, BANF1, EFCAB7, FAM89A, ATG4D, TMC4, MED7, CAB39L, PLOD2, IFI35, RNPEPL1, CAMTA1, ZBTB4, CCAR2, MTG1, VSNL1, MCFD2, PDCD4, ALDOC, COX6B1, LAMB2, GAMT

Gene list: NSC 23766
Link: https://pubchem.ncbi.nlm.nih.gov/compound/16759159
